Organism: Homo sapiens
Source: Harmonizome dataset CM4AI KOLF21J CRISPRi Gene Perturbation Atlas
Set type: gene perturbation
Association: gene-gene perturbation associations by differential expression of gene A following perturbation of gene B
Measurement: gene expression by RNA-seq

Increased expression (251):
GABRD, LGALS7B, PCDHGB3, PRSS21, ZMYND12, MUSK, TGM3, AIFM3, CD300A, CREB3L3, C1orf87, CARD9, MS4A8, NLRP14, CAGE1, GREP1, BTBD19, FNDC8, CYP3A43, CCL25, NWD2, FNDC11, IL22RA1, MGAM2, SEC23A,
SLC26A4, AKR7L, LY86, OR2A1, PRB1, HLF, FAM9C, MYBPHL, RASL10A, NYAP2, NAPSA, PCDHB1, SLC35G5, OR1L6, SERPINF2, KCNE2, RLN3, DLX4, B3GNT6, RPEL1, RNASE9, BTBD16, PTGFR, SLC39A4, HES5,
HES3, CNTNAP4, SLC30A4, KCNJ4, ARHGAP36, GDNF, RSPO3, GPR21, TKTL1, CTXND1, MTREX, GOLGA6L7, SAPCD1, CCER2, PNLIPRP1, MYH1, VN1R1, SIM1, HOXC13, CFAP144, STING1, CCN5, MINDY4B, EZHIP, HOATZ,
UBE2L5, TENT5D, H2BC3, KASH5, AJM1, CFAP119, CCDC198, DNAAF1, ASB11, C20orf202, TBX3, MIP, MYH15, LRIT3, AXDND1, MAG, OR7C1, C5orf52, PCDHB10, GGT5, CCR9, C7orf57, MAGIX, ZNF705D, GATA5,
OSTN, UBE2QL1, MOV10L1, LGSN, TIMD4, C6, C9, PRB4, TMEM139, GNA15, OCM, FGR, ITGB7, TPPP2, GPR50, TCERG1, OR1B1, SPHKAP, DYDC1, NTSR2, MAPK11, NT5C1B, ACKR2, CMPK2, MST1,
CISH, AKR1B15, CH25H, CTSS, PCDHGA2, GABRR3, NIPAL4, BCO1, DGCR6, VWA7, GRIN3B, CTAGE1, ART1, CRYBB3, SST, POF1B, CEBPA, CEBPE, LRTM2, RELN, SLC13A5, CHRM4, MYOZ2, KCNH3, NLRP1,
GABRG1, ADAP1, TGM1, TGM6, LPA, PLA2G2A, NUDT21, PCDHAC2, MMP13, GLRA1, GRAP2, TSKS, TWIST1, RNF224, FXYD3, KCNJ15, PFN4, PLA2G5, CLEC18B, NRGN, GJB6, FLG2, ADCY4, RP1, SEPHS2,
BRINP2, INSL3, SERPINE3, STK38L, ORC1, PSMB9, SCRT2, TSHZ1, CFAP65, SH2D3C, TUSC2, MEGF10, MRI1, PRELID3B, EME1, DZIP1, TRIM35, MCUR1, SRPK1, FARP1, COG7, TSR1, CFAP36, CHCHD3, SYNRG,
CCNE1, COL14A1, SLC25A6, ZNF347, SKIL, PKD1L1, GLP1R, ADK, PBXIP1, POMZP3, RGS10, SMAD4, ZNF569, DSTYK, AHSA1, NPLOC4, ATL2, LETM1, INA, CDCA2, TCTN3, UTP18, ANKRD36B, BOD1L1, PIGBOS1,
ZNF226, NFATC2IP, PIP5KL1, CUL3, LOC102723564, ORC4, TGDS, FAM24B, TMEM102, TXLNB, ELF4, C3orf49, C1QTNF7, SH3TC2, ARSA, ADGRG1, FERMT3, MSR1, STARD5, SLC16A11, NBPF8, POM121L2, SUPT6H, MED6, THOC2,
PGM2L1

Decreased expression (135):
ZNF408, EFNB1, CATSPERQ, VSTM5, RHBDL1, TRAM1L1, SLC22A4, INPP5J, COA5, TOGARAM2, ABCC2, FDFT1, PPIL3, FAM20A, DDX6, CYBRD1, PRDM1, AADACL3, RLN1, OXCT2, NFE2, DCST1, ASCL2, GIPR, PADI4,
KCNH4, SGCG, SLC23A3, FLI1, OR10A2, BNC1, LMNTD1, HTR3E, PRG4, SAMD11, SLC12A3, NPNT, MSX1, NR1I3, CALCA, TLE6, LIPJ, CHRND, PI15, PCDHB9, RASA4B, GPRASP3, PCDHAC1, EGR2, ABCG8,
NGF, LRRC32, FCN3, GBX1, ARHGAP40, GABRR2, SCN3B, MAMDC4, SCUBE2, IL21R, PRR35, SLC7A4, UBXN10, POLL, UQCRQ, THEM6, PCDHA4, CFAP100, MRPL44, MYCBPAP, NAT1, NPIPA6, ZNF780B, ZNF761, DAPK2,
SERPINB6, UBE2C, ALPK3, AQP11, ZNF296, RETREG3, CALHM6, CEP250, HSPA1A, FAM131B, KANK1, SLC16A1, CHST13, PRR12, TRIM59, CADPS, SEMA4A, COX7C, GAS1, CACNA1G, CAPN5, SMAD6, XAB2, RWDD3, ARMCX6,
PCYOX1, CEL, DEUP1, RAMACL, LIN7A, SURF6, HLA-E, ZNF34, RAB33A, CDK5RAP1, RPS3A, LONRF1, ZNF670, NRXN1, HINT2, RPL39L, KIF18B, PRRG2, ITPRIP, FYCO1, YKT6, TCEANC, C11orf42, GAS6, ARL17A,
DVL2, SGSH, REXO1, NDUFA7, ASL, WDR83, OTUD3, C10orf88, SSUH2, ZNF813

Gene list: PRSS50
protease, serine, 50.  (NCBI Entrez Gene Database, 29122)
